Silenced gene: NME1
Species: Homo sapiens
Database: CM4AI KOLF21J CRISPRi Gene Perturbation Atlas, Harmonizome

Up-regulated genes (218):
A3GALT2, ABCA4, ABCG5, ABCG8, ACOT12, ACRBP, AIFM3, ALDOB, AMIGO3, ANKRD34A, ASB5, BATF3, BCL7C, BCO1, BIRC3, BNC1, BRPF1, C11orf16, C11orf91, C20orf204, CABP7, CACNA1S, CALHM1, CAPRIN1, CAPS,
CARD16, CARNS1, CCDC166, CCL27, CCN6, CD1D, CEACAM16, CECR2, CEL, CELA3B, CEP192, CERCAM, CGB3, CHI3L1, CHIT1, CHRDL2, CHRNB3, CHRNG, CIB4, CIMAP3, CIMIP2A, CLSPN, CLXN, CMPK2, CNGB1,
COL8A2, CRIP2, CSDC2, CST11, CST7, CYP27B1, DAB1, DAO, DMRT1, DNAH5, DPPA3, DRC4, DRD2, DUXB, ECHDC2, ENDOU, EPG5, EXOC2, FAM162B, FAM237B, FAM246C, FAM90A26, FOLR1, FPGT, FRK,
FSTL4, FYTTD1, GADL1, GALNT5, GAST, GBP4, GCM1, GH1, GLS2, GNGT2, GOLGA8A, GOLGA8Q, GPAT2, GRAP2, GYPB, H2BC14, HMGCLL1, HMX3, HYLS1, ICAM5, IFNK, IFNL1, IGF1, INHBC, ITGA11,
KCNA5, KCNF1, KCNH3, KCNK18, KCNT1, KISS1, KLK6, KRT15, LAX1, LMOD2, LOC124901449, LRRC74B, MAGIX, METTL17, MGP, MINPP1, MORN5, MPHOSPH8, MS4A4A, MSX2, MT1A, MUC6, MUCL3, NDP, NKPD1,
NMI, NPFFR1, NR4A3, NUCB2, NXPE1, ODAPH, OOSP1, OR2B6, OR52N5, OR56B1, ORMDL2, PAPOLB, PCDHA1, PCDHA13, PCDHA8, PCDHGA2, PCP2, PDF, PDS5B, PEX11A, PGR, PNMA6F, POTEF, PPDPFL, PREP,
PRSS33, PSMA8, PTH1R, RALGAPA2, RASAL3, REM1, RFPL3, RGCC, RNF133, RNF213, RNF44, SAMD11, SEPTIN12, SERPINB2, SERPINB3, SFTA2, SFTPA1, SGCE, SH2D1A, SH3D19, SIM2, SKOR1, SLC12A3, SLC13A2, SLC19A3,
SLC22A4, SLC28A3, SLC3A1, SLC40A1, SLC66A1, SLN, SMLR1, SPAM1, SPEGNB, SPI1, SQOR, STAM2, SULT1C3, TACR2, TDG, TET3, TEX19, TEX48, TG, TGM1, TMA7B, TMEM143, TMEM225B, TMIE, TNFRSF19,
TRIM63, TSC22D2, TTK, TUBA3D, UBA6, UGGT1, UGT2A1, UMOD, USP26, VIL1, VWA7, WDR20, WNT3A, WNT7B, XKR3, XRCC2, ZMYND15, ZNF529
